Organism: Homo sapiens
Source: Enrichr library LINCS L1000 Chem Pert
Set type: genes differentially expressed after treatment with a drug or compound
Resource: https://clue.io/

Up-regulated or higher (10):
ANO2, ATP9A, CEP97, FAM234B, IFNA2, LIMCH1, PTK2B, RNMT, SOX11, TFDP1

Down-regulated or lower (15):
ECEL1, ATP6V0A1, C5, IFT74, MTMR7, CDK10, CYLD, CYCS, TANC2, H2BC8, LRPAP1, SLC27A3, EXT1, ANXA2P2, MAP2K2

Set: CPC011 VCAP 24H-indirubin-10.0
